RYR1
Homo sapiens, Harmonizome dataset LINCS L1000 CMAP CRISPR Knockout Consensus Signatures

ryanodine receptor 1 (skeletal). This gene encodes a ryanodine receptor found in skeletal muscle. The encoded protein functions as a calcium release channel in the sarcoplasmic reticulum but also serves to connect the sarcoplasmic reticulum and transverse tubule. Mutations in this gene are associated with malignant hyperthermia susceptibility, central core disease, and minicore myopathy with external ophthalmoplegia. Alternatively spliced transcripts encoding different isoforms have been described. [provided by RefSeq, Jul 2008] (NCBI Entrez Gene Database, 6261)

Link: https://ncbi.nlm.nih.gov/gene/6261
Set type: gene perturbation
Association: gene-gene associations by differential expression of gene A following perturbation of gene B
Measurement: gene expression by L1000 assay

Increased expression (250):
DNAJA3, HS2ST1, CD320, PRDX2, BMP4, CSRP3, PCP4, DCPH1, CXCL14, ARG2, XIC, HBB, DCK, CPVL, MDFIC, CADM1, MT1E, ESR1, NAT1, LPAR6, ABAT, EVI2A, RPA3, CST3, PHACTR2,
ASF1A, MT1F, PTK2, LRRC17, NFKB2, GCH1, RAD23B, MAD2L1, FBXO5, IL13RA2, GGH, SPTSSA, NRGN, TXNDC9, MERTK, TMEM126B, TSPAN13, PRKD3, SEC23A, ADAM19, SCG5, FKBP1B, PLS3, LAMP5, COL5A2,
LOXL1, GIMAP6, CD48, CGRRF1, CDC7, BMI1, MYBL1, BST2, LEF1, ASPN, RCN2, RAD51AP1, POLR3K, ID1, TSPYL1, SSBP2, PAN2, ZNF184, TNFSF4, TMT1A, METRN, QKI, CDC42, ATP6V1D, FZD6,
CLEC2B, C1QTNF3, RGS4, LIPT1, ITGB3BP, ARID4A, H1-0, IL6ST, FUT8, SSX2IP, CASP8, LYZ, RSAD2, MAT2B, PEX3, TSPYL5, CFI, GSTM3, ATF1, NRN1, SELENOF, ANXA5, TSPYL4, CRIP2, ZCCHC10,
COL10A1, ERAP2, GPR65, EFEMP1, IFI44, FGFR1, SIAH2, GJA1, PLPBP, INSIG1, MECOM, COMMD8, TMX1, CHSY1, MT1G, ASH2L, MRTFB, SRP9, GNAO1, FKBP14, CCNE2, HADHA, GEMIN2, IFI44L, ENC1,
MRPL42, COL11A1, PSMA6, VBP1, MBIP, RLIG1, PTPRG, KYAT3, UBE2E1, CARHSP1, ANKRD46, SDC2, LSM5, SELENOT, GANAB, TMEM50B, GIMAP4, RAD51C, CCL15, METTL18, HS3ST1, CCND2, NUP43, CD36, GCA,
FHL1, EAPP, OXSM, CCL8, SNAP23, NMU, COMP, SAXO6, POLE2, DCXR, APOBEC3G, NPY1R, COMMD10, NME7, MT1H, CD164, GBP1, PRRX1, PDGFC, MIS12, PBK, HPSE, FABP4, TSPAN7, CXCL11,
DYNLT1, THAP9-AS1, SLC35A5, CLDND1, P2RY14, PDIA3, DNAJC1, TGIF2, HSPA13, CDC42EP3, PTCH1, SPARC, PSMA3, ADORA2B, TSPAN6, NOTCH2, FCGR2A, ANOS1, COPS4, PURA, CD9, CLEC7A, NDUFAF4, RFC5, HAT1,
PLIN2, NSMF, SFRP1, CNN3, PIGK, MMD, ENTPD1, UCHL3, RWDD1, SFRP4, TMED5, SUCO, ANXA6, HSF2, ACYP2, SLC16A1, OASL, PAQR3, RRAGA, MRPL17, SKIC8, S1PR1, CKAP2, TAB2, UBE2E3,
ZNF107, GPX7, CASP4, FNDC3A, LAMC1, LGALS13, KLRB1, MRPL13, ARPC5, IL11RA, ZNF267, CAVIN2, PTGER4, ERGIC2, CHMP6, ICAM2, RBBP8, NDUFB6, MSX1, SERPINB9, TTC19, CILP, AGPAT5, CKS2, PKIA

Decreased expression (250):
RPS4Y1, LCN2, DEFB1, HSPA1A, MGLL, S100A9, PERP, S100A8, SLPI, KRT14, ASS1, FIS1, NCOA3, SERPINB2, KLK11, YBX3, PLK1, HSPB1, KLK10, KRT17, TRIM29, ZIC1, MAP7, KDM5D, VEGFA,
SIK1, DSP, CXCL8, PDZK1IP1, HMGCS1, S100A7, EIF1AY, INAVA, EIF6, L1CAM, CRYAB, LIMCH1, TUBB2A, KLF6, ALOX5AP, CHAC1, GPRC5A, NEFH, IER5, TGM2, IRS2, AKR1C2, KIAA0930, KRT7, PEG10,
GAL, S100P, CSRP2, KRT6A, FTH1, RND3, AQP3, DDX3Y, TRIP6, SPINK1, CLCA2, TCTA, CLTB, BTG1, MVP, LYPD3, CNTN1, ATF3, LAD1, BASP1, AHNAK2, PTHLH, APOD, INA, MYOF,
CSTA, DIPK1A, HSPB8, CTSG, ACTA2, KRT16, LGALS4, CDKN1A, ANXA4, PLEKHA5, IPO13, ALDH3B1, TFRC, PDZK1, PTPRK, NOTCH3, SEMA5A, CHGB, ARPC1B, CTSD, GRB7, ZYX, CEBPB, SNAP25, TP53I3,
PDLIM1, VNN1, KRT23, KYNU, KLK5, TSPAN8, NDRG1, SCGB2A1, KLK6, CXCL1, TUBB3, MICAL1, PGAP3, INSM1, ANXA11, PODXL, CALB1, GALNT14, AZGP1, STEAP3, REX1BD, CYBA, DNAJB2, SPON2, BIK,
DKK1, CALML3, CLDN8, CLDN10, CPS1, TMEM176B, TUBB4B, PIM1, PPP1R15A, C3, TNFAIP3, MAFF, HDLBP, CRISP3, NOP53, ACTG2, FGB, AKR1B10, ACTC1, MUC5B, S100A11, FOSB, SUPV3L1, P2RX5, KRT6B,
BAMBI, PLXNB2, SMURF1, INPP4B, TARP, DNPH1, SERPINB5, BIN1, DNAJC2, SLC75A1, PAEP, TIMM22, HMGA1, RRAD, RARRES1, DST, GABRP, ACTA1, ITGB2, PLAUR, C1S, CYB5R2, S100A14, FGG, CD79A,
AK1, CARD10, RABAC1, TSPO, FTSJ3, RAB13, MLPH, CLIP2, USP47, STC1, OLFML2A, AKR1C1, HSD17B2, DUSP10, STAT3, CYP24A1, PABPC4, LGALS3BP, PFKP, GSTP1, TACC2, PLXND1, CDA, HOMER3, KLHL24,
JAK1, CD81, SLC7A11, WFDC1, RNASE3, PPDPF, IL1RN, TPPP3, ZNF395, PHLDA2, ANKRD11, GBA1LP, SLC2A5, JUND, DDX11, SCPEP1, IGFBP6, RFTN1, CDC20, PRSS21, GCNT3, SFN, ENAH, NR4A2, TIPARP,
JUP, TMEM176A, PBX3, GSR, HSP90B2P, YWHAH, NVL, PCOLCE, SWAP70, FXR1, CALML5, NR4A3, AREG, ITPK1, MCM7, SRD5A1, FGA, BMP2, ETHE1, YBX1, EPS8L2, CA12, CP, MFSD12, F3
